Pten KO mouse GSE47520 sample 2251
Mus musculus, Enrichr library Gene Perturbations from GEO

Study: GSE47520
Set type: genes differentially expressed after knockdown, knockout, mutation or overexpression of the named gene
Resource: http://www.ncbi.nlm.nih.gov/geo/

Up-regulated or higher (307):
Akr1c14 Cd200 Hadh Defb4 Cetn3 Tmsb4x Coro1a Slc6a14 Gm6402 Pfn1 Gm11847 Ndfip1 Mylpf Nme5 Loricrin Uqcrh Neat1 Hacd3 Perp Ndufa9 Lcp1 Ifit3 Ear1 Psmd8 Anxa1
Cldn18 Mal2 Agr2 Abcd3 Igkv8-30 Muc1 Col4a3 Sdc1 Sat1 Scp2 Etfa Prkaca Hsd11b1 Foxa1 Elapor1 Rpl19 Idh1 Gstt1 Pik3r3 Sult1d1 Rplp1 Lce3f Klhl9 Sumo1 Hmgn3
Ptp4a2 Usp46 Nipal2 Pon1 Cnst Cyp2e1 Erh Aox3 Itln1 Gpr155 Srsf5 Ada Dapk2 Rbm3 Cox6c 2900054C01Rik Fam174b Cyp2b10 Naxe Anxa4 Nrn1 Rbm45 Tef Gsta4 Rpl22l1
Slc35e3 Eif4a2 Mpc1 Tmbim6 Ppp3ca Phldb2 Ubl3 Igkv6-23 Gja1 Eif2s3y AU021092 Gstk1 Ear2 Pi4k2b Rps9 Smim15 Scd2 Ly75 Rpl36a Reg3g Aldh1a7 Hp Cyp2f2 Aldh3a1 Csta1
Gm5643 Mgst1 Eppk1 Bpifb1 Adam9 Wfdc2 Sar1b Rps3a1 Nrep Agmo Ppp1r14c Cd9 Slc71a2 Fat1 Pfn2 Vamp3 Pdcd4 GM20249 Papss1 H19 Cyp2a5 Ppid Malat1 Acta1 Timp3
Cnn2 Dmkn Gsta3 Cdh1 Naxd Dlg3 Cav2 Tmem18 Dynlrb2 Adh1 Higd1c 1110059G02Rik Actb Lce3a Snx25 Shtn1 Pon3 Cd52 Ear12 Calm4 Drc12 Myl3 Ak7 Clic3 Pls3
Pgrmc1 Mid1ip1 Plaat3 Mrps12 Asprv1 Slc34a2 Ptprf Creg1 Emb Prdx6 Nrbp2 Actg1 Slc22a23 Cgn Etfb H3f3b Ctps1 Mat2b Tnnt3 Gpx2 Tmt1a2 Aqp5 Scnn1g Rpl14-ps1 Ndnf
Tnnc2 Otud1 Ltf Ca2 Arglu1 Selenoh Rpl7-ps8 Gsto1 Krtdap Atp5f1e Cyb5a LOC100505173 Il33 Tnn Rnase4 Dek Slc16a7 Fbp2 Adh7 Glycam1 Alas1 Arhgap44 Alcam Ago1 Crct1
Limd2 Ano1 H3f5 Cldn10 Cox6b2 Sprr3 Ppic Ndufc2 Sparc Col3a1 Tceal9 Psmb7 Rpl13a Angptl7 Hnrnpa0 Pkp1 B230337E12Rik Esrp1 Prkag3 Mt4 Mrc1 Dynlt1a Pdpn Slpi Krt4
Cckar Tnni2 Myl6 Phyh Scgb3a2 Fabp5 S100a11 Krt13 Vps26a Npm1 Eef1b2 H2az1 Asah1 Cmpk1 Hmgn2-ps1 Rnf111 Ift54 Lypd2 LOC100504949 Rpl17-ps10 Rpl34 Msrb1 Muc5b Mxra7 Tmt1a3
Rpl38 Mreg AW112010 Rps7 Naca 2900001G08Rik Dram1 Cmbl Tmt1a Atp5mk Selenof Gdpd3 Abracl Mob1b Tvp23b Gprc5a Mlc1 Secisbp2l Sumo2 Cytl1 Cry1 Arhgef26 Lce3c Psme1 LOC630855
Lyz2 Cdk8 Col4a5 Ddx3y Zbtb18 Dstn Rpl32 Gsta2 Ankrd13a Rpl11 Usf3 Hopx Lonrf1 Ldha AU040972 Cavin2 Ankrd46 Serinc5 Rpl6 Cdkn2b Cep20 Laptm4a Prrg3 H3f3a Stard13
Zfyve21 Bpifa1 Scgb3a1 Ces1d Rnf145 Aldh1a1 Pof1b

Down-regulated or lower (293):
1200015M12Rik 1200016E24RIK 1700091H14Rik 1810010H24Rik 3930401B19Rik 4933438K21Rik 5330403D14Rik A130040M12Rik Ace Acer2 Ackr3 Acot7 Acvrl1 Adamts15 Adamts1 Adamtsl2 Adamtsl4 Adgre5 Adgrf5 Adm Ahsa1 Ahsa2 Alas2 Ampd2 Ampd3
Aplnr Aqp1 Arap3 Arhgdia Arl3 Atf5 AW987390 B4galt1 Bag3 BC094435 Bgn Bnip3 C1qb C4b Cacybp Calr Carhsp1 Caskin2 Ccl9 Ccn1 Ccn2 Cct7 Cdc42ep4 Cdkn1a Cdo1
Cdr2 Cebpd Chi3l1 Chordc1 Cldn5 Clec4d Clk1 Clu Cnn3 Col4a1 Col4a2 Col6a2 Cracr2b Creld2 Crispld2 Ctbp1 Ctbp2 Ctla2a Ctla2b Ctsh Cyp2s1 Ddit4 Dennd3 Dennd5a Dleu2
Dnaja1 Dnajb1 Dnajb11 Dnajb2 Dnajb9 Dpep1 Dusp1 Dusp6 E430024C06RIK Ecm1 Efhd2 Egfl7 Egr1 Eif1 Eif4h Eln Elovl1 Emp1 Epc2 Errfi1 Esam Fam107a Fam193b Fasn Fendrr
Fgd5 Fkbp5 Flna Fnbp1l Fos Gm12264 Gm13889 GM19420 Gm19579 GM19831 GM2485 Gm2897 Gm3373 Gm4076 Gm5805 Gm6788 GM9817 Gpc3 Gpihbp1 Gpx3 Gvin1 H2-D1 H2-Ea H2-Eb1 H2-Q6
H2-Q7 H2-T23 H6pd Hba-a2 Hbb-b1 Hpcal1 Hsp90aa1 Hsp90ab1 Hsp90b1 Hspa1a Hspa1b Hspa5 Hspa8 Hspb1 Hspd1 Hspe1 Hsph1 Ier3 Ifi35 Ifitm2 Ifitm3 Igf2bp2 Igfbp3 Inf2 Inpp5a
Itpripl2 Jdp2 Klf2 Klf4 Klhl2 Krt18 Krt8 Krt80 Lgals3 LHFP Lilrb4a Lims2 Litaf Lrrc8a Ly6a Ly6c1 Lyve1 Maff Mafk Manf Map3k6 Mapk1ip1 Mat2a Mbd1 Mcam
Mcf2l Mcl1 Mfap4 Mfge8 Morf4l2 Mrps6 Ms4a4d Mt1 Mt2 Myh6 Myl7 Nfkbia Nherf2 Nod1 Nostrin Nppa Npr3 Nr1d1 Nr4a3 Olfml3 Osmr Pacsin2 Pde5a Pdgfra Pdgfrb
Pdk4 Pgd Phc2 Phlda1 Piezo1 Pim3 Pink1 Plekho1 Plpp1 Pltp Plvap Pmvk Podxl Ppp2r1a Prg4 Prr13 Prx Ptges3 Pttg1ip Pxdc1 Ramp2 Ran Rasgef1b Rgcc Rhbdf1
Rhoc Rin3 Zfp36 Rpn1 Rras2 S100a6 S100a8 S100a9 S1pr3 Saa3 Saraf Scarb1 Scel Sdf2l1 Sema7a Serpina3g Serpina3n Serpinb6b Serping1 Serpinh1 Sftpd Sgk1 Sh3pxd2a Shank3 Slc10a6
Slc3a2 Smad7 Smagp Snx3 Socs3 Sorbs3 Sox13 Sptan1 Stat6 Stip1 Stk25 Stx5a Syf2 Tal1 Tcn2 Tgfbi Tgm2 Thbs1 Tinagl1 Tmbim1 Tmcc2 Tmem198b Tmem252 Tnni3 Tnnt2
Tns2 Tpm4 Tprg1l Trir Tspan9 Tuba1a Tubb2a Ubald2 Ubr4 Ucp2 Ugdh Vat1 Vwf Xbp1 Xist Ybx3 Ywhaq Zbtb16
